BRD-K25064302
Homo sapiens, Harmonizome dataset LINCS L1000 CMAP Chemical Perturbation Consensus Signatures

Set type: small molecule perturbation
Association: gene-small molecule associations by differential expression of gene following small molecule perturbation
Measurement: gene expression by L1000 assay

Increased expression (252):
NDC80, C1R, MAGEL2, SERPING1, RBM4B, TRMT44, XIAP, H2BC21, HSPA1A, KIF11, PRDM4, MPHOSPH10, MTHFSD, PPWD1, RAD21L1, KIAA0232, EXOSC10, MICU1, MRPL49, CBX7, ABHD10, ZNF24, CLEC2B, DPF2, LGALS8,
MTUS2, RS1, AP1G1, TAF5, UFSP2, IST1, KIFBP, GGNBP2, FGF23, MFAP1, KDM2A, C1S, PROS1, ADCYAP1, TENT4A, CCNB1, TERF2IP, RPL19, SEM1, OR7A5, TTK, NDN, TOB2, RAB13, THAP3,
TTR, ARHGAP19, UBE4B, PKD2L2, GRIN2A, MYEF2, ABI3BP, TMEM39B, DUSP11, FBXO7, AURKA, TXLNA, C2, HDAC1, RBM14, HTR2C, VPS45, TK1, TOMM70, DNM3, CDCA8, TUBB4A, PRG4, PSMB7, PLEKHO2,
TMUB2, PSMD5, DCC, CNNM2, UBE2C, RBM22, DIABLO, CFAP68, WDR44, NR1H3, MRFAP1L1, PPP1R8, GBP2, ZNF287, SPSB3, CLEC1B, CCL4, NAT1, ARNT, LAG3, OTC, ENPP4, SDF2, CD2BP2, GZMB,
SPC25, F3, MYL6, MMP10, ASCC1, AQP1, BHMT2, STMN1, KBTBD2, MAML1, ADD1, NMT1, FGA, KLHDC10, E2F6, MED8, PPP2R5A, PHF1, GDI1, SLC6A2, THNSL2, UBE2L6, IL12RB2, PGAP3, RETREG3,
KIF20A, ZNF212, DGCR11, APOB, CTCF, DIDO1, GZMA, NCAPG, CDC25C, NXF3, SOX30, ERCC5, PI4KB, TMPO, BRD8, UBN1, HMGN3, MACO1, ZFP36L2, TRAFD1, GDAP2, METTL4, GOLPH3L, LEPROTL1, ETNPPL,
TROAP, PIK3C2G, FAM53C, SP4, IRF2, TENT5C, CCNF, GZMK, EPHX1, SERPIND1, BBS9, LAX1, ACOX1, CD69, B3GALT4, OR1G1, RIOK2, LIPC, AIP, MFAP3, HDAC3, ABHD5, KLHL36, BSDC1, BTC,
OBI1, ADARB2, CORO1B, SYF2, MAML3, TFPI, BAAT, C2orf42, TOP2A, PHF24, RTF2, PHTF1, FGB, RPRD2, CASS4, HBBP1, IP6K1, KIFAP3, PRKAB2, ACKR3, TMEM59, CYP2C9, PRRC1, ASTE1, SNIP1,
CPN2, TTI2, PHGDH, HERC3, MIA2, NSD3, WDR33, SELENBP1, CIDEA, HMCES, MEGF9, ATP5F1A, CDK12, CUL2, ZSWIM1, PEX14, ASPM, WBP1L, CD2, C3AR1, RNF34, SLC38A4, SLC35A1, MRPS22, QRICH1,
SMG8, ZKSCAN3, TPBG, PTTG1, TSBP1, SLC25A28, SIGLEC6, COX7A2L, HROB, CLU, TGS1, CCL16, RBM23, SVEP1, CTSF, ATXN7L3B, GPATCH3, CRNKL1, CCL8, CADM3, RFWD3, SELP, NR2C2, WNT2B, H2AC6,
TENM3, RBM48

Decreased expression (258):
CRYBB3, PFKFB4, FBXW10B, SPATA31F2P, PPIEL, DNAJC10, PTGER1, CADM4, OR7C1, FGF22, PRMT3, UBE2G2, DNAAF5, ZNF639, HKDC1, SHC3, HEXA-AS1, IRF5, UCN, HLCS, PPP1R14B, ETV3, SIRAL2, HAPLN1, PDX1,
FXYD2, FRMD4A, CTTN, PCNX2, MID2, PMS2P3, CDK3, NCF2, PUS1, FAM120A, SLC35F2, AGPAT5, FLNB, MAFK, TAAR3P, OR2B6, NKX2-5, PKP2, PUS7, ABCF2, HES2, RNF128, SH3GLB2, RAB40AL, ABTB2,
COX5A, IVD, SNRPA1, TTLL3, FBXW2, GRIK4, MUSK, RPL27A, IFT22, TFB1M, FBXO22, LAMA1, FEZ1, TNFAIP2, GLRA1, CCZ1B, MTNR1A, KAT2A, CC2D2B, ATR, CCT8L2, MARK2, HTR5A, VGLL1, TGFA,
UBE2E1, SLC4A4, PILRB, INAVA, RNF216, CLEC16A, IL36R, AKT3, KRTAP1-3, PCDHA5, NPAS2, FRAS1, HYDIN, F2RL3, REPS1, ESR2, ADAM15, ZNF93, C1orf116, SRCAP, SLC5A7, SSBP1, PTPN11, MYH15, FERMT1,
SIRPB1, UGGT2, WDR73, ANXA2P2, ENTR1, CRCP, HMGA1, TBX4, TRPV6, DZIP1, BOP1, MST1R, C5AR2, APRT, LPXN, DDX21, PGM5, DPEP1, CRACDL, PDK4, SIGLEC8, PFKP, EHMT1, INSRR, ARHGAP26,
LINC01565, DNMT1, HSD17B12, P2RX2, ZNF239, GLRX, TRPM8, MKRN3, DOCK4, RAB3B, TRHR, CHSY1, SLC19A1, OR2W1, IPO5, UTRN, ZFR, ZNF696, RAI14, PLEC, OR2H2, ANKRD1, DCAF4, CAB39L, TNFRSF12A,
WDR12, MEGF8, SLC7A1, IFFO1, MYO15B, ADAP1, MICAL2, KANSL3, MCOLN3, E2F5, OSBPL7, RHOBTB2, PMS2P5, SLC13A2, RABL6, CYP2U1, RAB31, PAWR, GDNF, LAS1L, NEAT1, IRAK1, APLP2, CSGALNACT1, TARS1,
GNL3, EBNA1BP2, ATP2C2, ZFP2, SEC14L1P1, IDH3A, SNX24, ECHDC1, DGKQ, NETO2, NOP16, FJX1, INE1, MRPL23, HEMK2, LRRC8E, ZNF665, MRPL3, DDX51, PDLIM2, VEGFA, FAM76A, IL20RA, INVS, MDM4,
NTM, PGLS, RNH1, SENP7, NPIPB3, HDGFL3, GPRC5A, NLE1, MIR9-1HG, AMELY, TAGLN2, PEX7, PCDHB1, IGSF9B, CBLC, PUM3, PXN, POM121, PDE4B, SSX3, NPAS1, TM4SF1, ITGB6, ELAC1, ENOPH1,
POLR2J2, OR12D2, FAT1, EPS8L1, MAP4K5, RPSA, SGCA, SPPL2B, AGPAT3, SLC49A3, PCDHB3, SERPINE1, SMS, HNRNPAB, CCT8, MYH6, PPP3CA, RNASEH1, CAAP1, RAB3D, ADAM9, DARS1, RAB25, SERBP1, CTNND2,
ART3, EIF2S3, OPRD1, COL4A1, SLC25A37, NTN3, ZNF334, MAGEC2
